# Dimethyl fumarate_HepG2/C3A

Organism: Homo sapiens
Source: Harmonizome dataset Tahoe Therapeutics Tahoe 100M Perturbation Atlas
Set type: drug perturbation
Association: gene-drug perturbation associations by differential expression of gene following drug perturbation
Measurement: gene expression by RNA-seq

Dimethyl fumarate perturbation in HepG2/C3A cell line (Tahoe Therapeutics)

Increased expression (100):
- FN1 (fibronectin 1)
- SERPINA1 (serpin family A member 1)
- C3 (complement C3)
- PLCB1 (phospholipase C beta 1)
- SLC38A2 (solute carrier family 38 member 2)
- SPTBN1 (spectrin beta, non-erythrocytic 1)
- DSPP (dentin sialophosphoprotein)
- MAML2 (mastermind like transcriptional coactivator 2)
- SAMD4A (sterile alpha motif domain containing 4A)
- SERPINA3 (serpin family A member 3)
- DOCK4 (dedicator of cytokinesis 4)
- EHBP1 (EH domain binding protein 1)
- TF (transferrin)
- LRMDA (leucine rich melanocyte differentiation associated)
- RALGAPA2 (Ral GTPase activating protein catalytic subunit alpha 2)
- ENO1 (enolase 1)
- DST (dystonin)
- DCBLD2 (discoidin, CUB and LCCL domain containing 2)
- FRMD5 (FERM domain containing 5)
- SDC4 (syndecan 4)
- PEG3 (paternally expressed 3)
- VCL (vinculin)
- MAGI2 (membrane associated guanylate kinase, WW and PDZ domain containing 2)
- ATXN1 (ataxin 1)
- GPC6 (glypican 6)
- EPAS1 (endothelial PAS domain protein 1)
- EEF2 (eukaryotic translation elongation factor 2)
- PTPRM (protein tyrosine phosphatase receptor type M)
- ABTB3 (ankyrin repeat and BTB domain containing 3)
- ARHGAP9 (Rho GTPase activating protein 9)
- ITPR2 (inositol 1,4,5-trisphosphate receptor type 2)
- TNS1 (tensin 1)
- LMCD1 (LIM and cysteine rich domains 1)
- ASPH (aspartate beta-hydroxylase)
- LRRTM4 (leucine rich repeat transmembrane neuronal 4)
- FBF1 (Fas binding factor 1)
- APLP2 (amyloid beta precursor like protein 2)
- RERE (arginine-glutamic acid dipeptide repeats)
- SORL1 (sortilin related receptor 1)
- RUNX1 (RUNX family transcription factor 1)
- MBNL2 (muscleblind like splicing regulator 2)
- CRIM1 (cysteine rich transmembrane BMP regulator 1)
- GPAM (glycerol-3-phosphate acyltransferase, mitochondrial)
- KIF1B (kinesin family member 1B)
- TBC1D8 (TBC1 domain family member 8)
- FAT1 (FAT atypical cadherin 1)
- LCOR (ligand dependent nuclear receptor corepressor)
- NPAS2 (neuronal PAS domain protein 2)
- LPP (LIM domain containing preferred translocation partner in lipoma)
- UBR4 (ubiquitin protein ligase E3 component n-recognin 4)
- MAN1A1 (mannosidase alpha class 1A member 1)
- SRGAP1 (SLIT-ROBO Rho GTPase activating protein 1)
- PAWR (pro-apoptotic WT1 regulator)
- CMIP (c-Maf inducing protein)
- EGR1 (early growth response 1)
- MYH9 (myosin heavy chain 9)
- AFDN (afadin, adherens junction formation factor)
- SNTB1 (syntrophin beta 1)
- FARP1 (FERM, ARH/RhoGEF and pleckstrin domain protein 1)
- P4HB (prolyl 4-hydroxylase subunit beta)
- ATP1A4 (ATPase Na+/K+ transporting subunit alpha 4)
- H1-0 (H1.0 linker histone)
- FNDC3B (fibronectin type III domain containing 3B)
- CEMIP2 (cell migration inducing hyaluronidase 2)
- SVIL (supervillin)
- MAP4K4 (mitogen-activated protein kinase kinase kinase kinase 4)
- AHR (aryl hydrocarbon receptor)
- LOC112694756 (uncharaterized LOC112694756)
- SESTD1 (SEC14 and spectrin domain containing 1)
- IGF1R (insulin like growth factor 1 receptor)
- ITIH2 (inter-alpha-trypsin inhibitor heavy chain 2)
- KIZ (kizuna centrosomal protein)
- PRKCA (protein kinase C alpha)
- DLC1 (DLC1 Rho GTPase activating protein)
- TTC28 (tetratricopeptide repeat domain 28)
- SRRM2 (serine/arginine repetitive matrix 2)
- FOXO1 (forkhead box O1)
- AKAP12 (A-kinase anchoring protein 12)
- PTTG1IP (PTTG1 interacting protein)
- MCL1 (MCL1 apoptosis regulator, BCL2 family member)
- HMGA1 (high mobility group AT-hook 1)
- CCN2 (cellular communication network factor 2)
- STK17A (serine/threonine kinase 17a)
- BCL2L1 (BCL2 like 1)
- PEG10 (paternally expressed 10)
- A2M (alpha-2-macroglobulin)
- GPC3 (glypican 3)
- GBE1 (1,4-alpha-glucan branching enzyme 1)
- NFE2L1 (NFE2 like bZIP transcription factor 1)
- PRAG1 (PEAK1 related, kinase-activating pseudokinase 1)
- ACTR3 (actin related protein 3)
- FAM135A (family with sequence similarity 135 member A)
- SEPTIN9 (septin 9)
- SMAD3 (SMAD family member 3)
- JAG1 (jagged canonical Notch ligand 1)
- PTCHD4 (patched domain containing 4)
- TGFBI (transforming growth factor beta induced)
- ZMIZ1 (zinc finger MIZ-type containing 1)
- ANO6 (anoctamin 6)
- TNS3 (tensin 3)

Decreased expression (100):
- IGF2 (insulin like growth factor 2)
- IGFBP1 (insulin like growth factor binding protein 1)
- MT2A (metallothionein 2A)
- TPT1 (tumor protein, translationally-controlled 1)
- FTL (ferritin light chain)
- DDIT4 (DNA damage inducible transcript 4)
- RPS24 (ribosomal protein S24)
- RPS19 (ribosomal protein S19)
- ERRFI1 (ERBB receptor feedback inhibitor 1)
- ACSL4 (acyl-CoA synthetase long chain family member 4)
- RPLP1 (ribosomal protein lateral stalk subunit P1)
- KDM3A (lysine demethylase 3A)
- HSP90B1 (heat shock protein 90 beta family member 1)
- RPS8 (ribosomal protein S8)
- APOE (apolipoprotein E)
- RPS27A (ribosomal protein S27a)
- TMSB10 (thymosin beta 10)
- PTMA (prothymosin alpha)
- WDR45B (WD repeat domain 45B)
- CCL20 (C-C motif chemokine ligand 20)
- RPL31 (ribosomal protein L31)
- RPL35A (ribosomal protein L35a)
- RPL34 (ribosomal protein L34)
- PNRC1 (proline rich nuclear receptor coactivator 1)
- NPM1 (nucleophosmin 1)
- RRBP1 (ribosome binding protein 1)
- HSPA5 (heat shock protein family A (Hsp70) member 5)
- APOA2 (apolipoprotein A2)
- RPS6 (ribosomal protein S6)
- RPL32 (ribosomal protein L32)
- RPL12 (ribosomal protein L12)
- NIPBL (NIPBL cohesin loading factor)
- RPLP2 (ribosomal protein lateral stalk subunit P2)
- RPL9 (ribosomal protein L9)
- NAP1L1 (nucleosome assembly protein 1 like 1)
- DTNA (dystrobrevin alpha)
- ERO1A (endoplasmic reticulum oxidoreductase 1 alpha)
- RPL23 (ribosomal protein L23)
- RPL5 (ribosomal protein L5)
- HSPH1 (heat shock protein family H (Hsp110) member 1)
- RPL37A (ribosomal protein L37a)
- MAP3K2 (mitogen-activated protein kinase kinase kinase 2)
- INSIG2 (insulin induced gene 2)
- RPL7 (ribosomal protein L7)
- NDRG1 (N-myc downstream regulated 1)
- SPAG9 (sperm associated antigen 9)
- HNRNPU (heterogeneous nuclear ribonucleoprotein U)
- RPL38 (ribosomal protein L38)
- GK (glycerol kinase)
- RPLP0 (ribosomal protein lateral stalk subunit P0)
- EIF5B (eukaryotic translation initiation factor 5B)
- HSP90AA1 (heat shock protein 90 alpha family class A member 1)
- RPL26 (ribosomal protein L26)
- TAF1D (TATA-box binding protein associated factor, RNA polymerase I subunit D)
- P4HA1 (prolyl 4-hydroxylase subunit alpha 1)
- RPS23 (ribosomal protein S23)
- MATR3 (matrin 3)
- BHLHE40 (basic helix-loop-helix family member e40)
- MLLT10 (MLLT10 histone lysine methyltransferase DOT1L cofactor)
- NAMPT (nicotinamide phosphoribosyltransferase)
- USP3 (ubiquitin specific peptidase 3)
- JAK1 (Janus kinase 1)
- DNAJC1 (DnaJ heat shock protein family (Hsp40) member C1)
- SERPINE1 (serpin family E member 1)
- TFPI (tissue factor pathway inhibitor)
- GDF15 (growth differentiation factor 15)
- NPEPPS (aminopeptidase puromycin sensitive)
- HSPD1 (heat shock protein family D (Hsp60) member 1)
- RPS13 (ribosomal protein S13)
- RBPJ (recombination signal binding protein for immunoglobulin kappa J region)
- RICTOR (RPTOR independent companion of MTOR complex 2)
- MED13L (mediator complex subunit 13L)
- NPR2 (natriuretic peptide receptor 2)
- FXR1 (FMR1 autosomal homolog 1)
- RPL30 (ribosomal protein L30)
- IER3 (immediate early response 3)
- RPS12 (ribosomal protein S12)
- OGA (O-GlcNAcase)
- CD2AP (CD2 associated protein)
- RPS11 (ribosomal protein S11)
- RPL36 (ribosomal protein L36)
- KMT2E (lysine methyltransferase 2E (inactive))
- RACK1 (receptor for activated C kinase 1)
- IFNGR1 (interferon gamma receptor 1)
- EIF4G2 (eukaryotic translation initiation factor 4 gamma 2)
- RBM39 (RNA binding motif protein 39)
- QKI (QKI, KH domain containing RNA binding)
- PTGES3 (prostaglandin E synthase 3)
- RPL19 (ribosomal protein L19)
- WAC (WW domain containing adaptor with coiled-coil)
- CST3 (cystatin C)
- FAM162A (family with sequence similarity 162 member A)
- RPS25 (ribosomal protein S25)
- RPS10 (ribosomal protein S10)
- RPL6 (ribosomal protein L6)
- PDPK1 (3-phosphoinositide dependent protein kinase 1)
- RPS3 (ribosomal protein S3)
- NAP1L4 (nucleosome assembly protein 1 like 4)
- B4GALT5 (beta-1,4-galactosyltransferase 5)
- ARRDC3 (arrestin domain containing 3)
